Gene set: CPC016 HEPG2 6H-vorinostat-10.0
Species: Homo sapiens
Database: Enrichr library LINCS L1000 Chem Pert
Set type: genes differentially expressed after treatment with a drug or compound
Resource: https://clue.io/

Up-regulated or higher (101):
LOC220594, DYNLT3, AIRIM, CYP51A1, BCL7C, ALDOB, KHDRBS3, CREG1, TAOK2, CCNA1, CCR3, APOE, EI24, ZNF787, LIMCH1, BNIP3, ARHGAP28, DCLK1, LSM14A, NPY, MAU2, APBA1, CORO1A, GRN, MAP3K4,
ALOX5AP, AURKA, NR0B2, ODR4, ZNF783, ZXDC, CCKBR, QPCTL, BAX, NFIB, GOLGA1, PAGR1, APOOL, PRDM16, GJB3, KCNQ2, KIF15, LAMA3, ZNHIT2, CDKN2A, LHX1, CCDC144A, ZSCAN5A, KAT7, HAVCR1,
ACOX1, C2orf72, MELK, PLS1, RARB, ZSWIM1, PRDM10, TAF7L, NPAS1, NR0B1, ATXN2L, HIC2, NSG2, CGA, ABR, IMPDH1, HSPH1, ZWILCH, AAK1, ADCK2, ITFG1, H2AX, COL6A3, RASA1, ZNHIT6,
DAPK1, DNASE1L2, FBXO24, FAM117A, KRIT1, CCNA2, CA12, PRY, WASHC3, BHMT2, P4HA2, ZNHIT3, DENND2D, ALG8, GHR, CIB2, CLEC16A, HADHA, EDNRA, ZNF79, DYRK2, COL18A1, CRYGC, CCND2, CHMP6,
CD33

Down-regulated or lower (73):
- ERAP1 (endoplasmic reticulum aminopeptidase 1)
- AURKA (aurora kinase A)
- GPR137 (G protein-coupled receptor 137)
- ASGR2 (asialoglycoprotein receptor 2)
- DDX3X (DEAD-box helicase 3 X-linked)
- IRF1 (interferon regulatory factor 1)
- ARID5B (AT-rich interaction domain 5B)
- APBB2 (amyloid beta precursor protein binding family B member 2)
- B3GALT1 (beta-1,3-galactosyltransferase 1)
- TMCO1 (transmembrane and coiled-coil domains 1)
- CGGBP1 (CGG triplet repeat binding protein 1)
- KCNJ5 (potassium inwardly rectifying channel subfamily J member 5)
- EBP (EBP cholestenol delta-isomerase)
- SGF29 (SAGA complex associated factor 29)
- GABRR2 (gamma-aminobutyric acid type A receptor subunit rho2)
- DMAC2L (distal membrane arm assembly component 2 like)
- APEH (acylaminoacyl-peptide hydrolase)
- MOG (myelin oligodendrocyte glycoprotein)
- BMP5 (bone morphogenetic protein 5)
- DNPH1 (2'-deoxynucleoside 5'-phosphate N-hydrolase 1)
- ACTR5 (actin related protein 5)
- CASP3 (caspase 3)
- CTRL (chymotrypsin like)
- CLDN7 (claudin 7)
- AKR1C1 (aldo-keto reductase family 1 member C1)
- PTH (parathyroid hormone)
- RFX5 (regulatory factor X5)
- ERGIC3 (ERGIC and golgi 3)
- CACNB1 (calcium voltage-gated channel auxiliary subunit beta 1)
- JPT2 (Jupiter microtubule associated homolog 2)
- OR10J1 (olfactory receptor family 10 subfamily J member 1)
- CDK5RAP3 (CDK5 regulatory subunit associated protein 3)
- CAMK2B (calcium/calmodulin dependent protein kinase II beta)
- ATP2C1 (ATPase secretory pathway Ca2+ transporting 1)
- ARHGAP15 (Rho GTPase activating protein 15)
- DCAF6 (DDB1 and CUL4 associated factor 6)
- ATP5MG (ATP synthase membrane subunit g)
- ARHGAP25 (Rho GTPase activating protein 25)
- ADAMTS8 (ADAM metallopeptidase with thrombospondin type 1 motif 8)
- HUS1 (HUS1 checkpoint clamp component)
- ARL4A (ARF like GTPase 4A)
- SH3BP5 (SH3 domain binding protein 5)
- EYA2 (EYA transcriptional coactivator and phosphatase 2)
- AGER (advanced glycosylation end-product specific receptor)
- RPAP1 (RNA polymerase II associated protein 1)
- METRN (meteorin, glial cell differentiation regulator)
- HIP1R (huntingtin interacting protein 1 related)
- CALY (calcyon neuron specific vesicular protein)
- KNOP1 (lysine rich nucleolar protein 1)
- DAXX (death domain associated protein)
- CACNA1I (calcium voltage-gated channel subunit alpha1 I)
- ARHGEF7 (Rho guanine nucleotide exchange factor 7)
- USP14 (ubiquitin specific peptidase 14)
- CSPG5 (chondroitin sulfate proteoglycan 5)
- IFT81 (intraflagellar transport 81)
- METTL4 (methyltransferase 4, N6-adenosine)
- CRB1 (crumbs cell polarity complex component 1)
- SMNDC1 (survival motor neuron domain containing 1)
- P3H2 (prolyl 3-hydroxylase 2)
- FAM149B1 (family with sequence similarity 149 member B1)
- SPAG7 (sperm associated antigen 7)
- NOC2L (NOC2 like nucleolar associated transcriptional repressor)
- APOA1 (apolipoprotein A1)
- IL21R (interleukin 21 receptor)
- STAT5B (signal transducer and activator of transcription 5B)
- BBIP1 (BBSome interacting protein 1)
- MYO1F (myosin IF)
- ALX3 (ALX homeobox 3)
- ADSL (adenylosuccinate lyase)
- ZNF148 (zinc finger protein 148)
- DNAH17 (dynein axonemal heavy chain 17)
- CYFIP2 (cytoplasmic FMR1 interacting protein 2)
- MISP (mitotic spindle positioning)
